# Ppara OE mouse GSE5777 sample 271

Organism: Mus musculus
Source: Enrichr library Gene Perturbations from GEO
Set type: genes differentially expressed after knockdown, knockout, mutation or overexpression of the named gene
Resource: http://www.ncbi.nlm.nih.gov/geo/

Up-regulated or higher (228):
Gpx4, Park7, Plin5, Cpt2, S100a10, Tnnc2, Amot, C1qtnf12, Mtarc1, Plaat3, Agpat3, Cfd, Mknk2, Rps28, Cox6a1, Cox5b, Cox19, 6720475J19Rik, Abhd16a, Cox4i1, Me1, Rpl23a, Wnt4, Atp5f1c, Atp5f1d,
Eci2, Decr1, Ndufv3, Rps18-ps6, Eef1a1, Itgb1bp2, Ppp1r1a, Pvalb, Col4a2, Grb14, Lpcat3, Acadvl, Hspa8, Rpl14, Etfb, Uqcr11, Ndufab1, Stard10, Atp5me, Anapc13, Egf, Gm10335, Acaa2, Rps27rt, Cidea,
Cox6a2, Ccndbp1, Col4a1, Hba-a2, Hspe1, Myom2, Psmd1, Mybph, Chrna1, Ckm, Uba52, Col1a2, Mlycd, Gm6788, Plbd1, Rps7, Oplah, Bnip3, Tuba1b, Aldh1a1, Gucd1, Igf2, Mgp, Psap, Mcrip2,
Prdx6, Myot, Use1, Ndufs8, Ndufb4, Cdkn1a, Cryab, Gamt, Eef1a2, Ucp3, Jund, Polr2i, Dbi, Gapdh, Fth1, Fbxo36, Ppara, Prnp, 2700079J08Rik, Fau, S100a1, Tmem205, Cst3, Eci1, Ldha,
Sgta, Ndufb9, Slc25a20, Pnpla2, Rhob, Hsd17b4, Cd36, Pex19, Dynll1, Atp5pd, Hcfc1r1, Pebp1, Cat, Ndufa1, Acadm, Jun, Tmsb4x, Ephx2, Rpl4, Des, Acads, Acta1, Scd1, Gm4076, Txnip,
Psmb7, Etfa, LOC100505088, Cs, S100a13, Tomm6, Magix, Inpp5j, Srebf1, Rpl13a, Rab11b, Atp2a1, Gng5, Rps23, Ndufb7, Ndufs2, Dmpk, G3bp1, Ndufa11, Hbb-b1, Ccng1, Itm2b, Rdm1, Atp5pf, Acadl,
Ndufa3, Acat1, Myl12a, Tbc1d10a, Ndufs3, BC094435, Fabp4, Sdhb, G0s2, Fabp3, Aurkaip1, Btg2, Tff1, Gm8225, Gpam, Hadh, Ech1, 5031439G07Rik, Uqcrc2, Gm16374, Hspd1, Rpl41, Lgals1, Alas1, Psmb5,
Akr1a1, Sparc, Ppargc1b, Mrpl14, Pbxip1, Tmbim6, Selenop, Gnpat, Gpt, Tpm1, Cycs, Cox8b, Rplp2, Etfdh, Xirp1, Ucp2, Alad, Atp5mk, Grcc10, Rpl37a, Crat, Atp5po, Pdk4, Suclg1, Hadha,
H19, Chchd10, Hspb1, Ndufb8, Gpx3, Phlda3, MARC2, Ybx1, Acox1, Rpl17-ps10, Hadhb, Sln, Ndufv2, Uqcrc1, Pxmp4, Mif, Rps3, Tpt1, Stom, Rcsd1, Atp5mc3, Rchy1, Pink1, Ilk, Mpc1,
Tacc2, Tst, Lpl

Down-regulated or lower (372):
Bltp2, Gyg1, DUSP13, Selenot, Tnni2, Ckmt2, Sypl1, Col3a1, Pgk1, Tnnt1, Mcl1, Rpl9, Myl9, Snx3, Smr2, Tprg1l, Gmpr, BC023829, Eno1b, Capza2, Spns2, Psme4, Timm23, Tcap, Nme2,
Dnase1l1, Rangrf, Clu, Smox, Serpina1c, Mpnd, Adss1, Psmc3, Tuba1a, Sgca, Ywhae, Lsp1, Eno3, Macrod1, Rps15a, Tmem147, Ubxn1, Ube2e1, Ttn, Gm12481, Got2, Gm10221, Tmem230, Uqcc2, Pdlim3,
Ryr1, Myf6, Psmd8, Tfrc, Pfn1, Asb11, Gm2606, Ube2b, Ank1, Prdx3, Wfdc1, Atp5f1a, Atp6v0c, Naca, Gpi1, Abcb4, Gm4596, Cav3, Rpl27, Atp5f1b, Ctbp1, Atp6v1g1, Pitpna, Apobec2, Cops3,
Smpx, Rpp25l, Cdc34, Marchf6, Myo18a, Dlat, Polr2m, Psenen, Fam162a, Oxct1, H3f3a, Rtn2, Ero1a, Padi2, Rnf123, Pfn2, Pcbp2, Myl2, Cited2, Mrpl2, Rpl3l, Cyc1, Tcp1, Drap1, Mapk12,
Ubac1, Slc16a3, Gpx1, Ppp1cc, Slc2a4, Gm6402, Rpl38, Snrnp27, Fastk, Phkg1, Atp5f1e, Fermt2, Atp1b2, Zfand5, Aldoa, Thbs4, LOC630855, Bex1, Atl2, Rpl7, Rbm38, Capzb, Cltc, Tob1, Nudt4,
Cib2, Myh7, Cox7a2, Actc1, Actn3, Gm3150, Spag7, Srp68, Laptm4a, Hspb7, Pdlim7, Tecr, Yipf7, Gm12191, Ltap1, H1f0, Tnfaip2, Uqcrh, Ndufs6, Aco2, Tmcc2, Dvl1, Ramp1, Hacd1, Pygm,
Cct5, Nfix, Msrb1, Csnk1a1, Fxyd1, Slc25a11, Asb5, Synpo2, Morf4l2, Pkdcc, Itm2a, Irs1, Cbfb, Bsg, Dcaf11, Gpd2, Ppp1r3c, Ndufb10, Rpl6, Tpm2, Tmed2, Carm1, Sgcg, Kif1b, Atp5mc1,
Oaz1-ps, Rheb, Slc38a4, Ppp1r14c, Nt5dc3, Calm2, Actn2, Mbnl1, Map2k6, Odc1, Pde4dip, Rab7, Myh1, Mrpl42, St8sia5, Ybx3, Gsk3a, Gstp1, Cpe, Jph1, Ubald2, Tpi1, Eif3i, Arl3, Eif5a,
Morf4l1-ps1, Actb, Metap2, E2f6, Cmya5, Ak1, Rabgef1, Hk2, Hmgn2-ps1, Alb, Vdac2, Rpl35a, Pkm, Snx17, Gpc1, Ptp4a2, Kcna7, Oaz1, Ank, Capn3, Amd1, Rwdd1, Dusp1, Myl1, Rpl39,
Rnf187, Arfgap2, Gpcpd1, Oat, GM19558, Tmem38a, Dennd4b, Trim54, Smyd2, Phka1, Rpl13, Myom1, Myoz2, Dnajc15, Ddit4, Rps6ka2, Hipk3, Got1, Pfkm, Rps2, Eef1g, Usp47, Ddit4l, Ube2d1, Gm5805,
Slc47a1, Mup7, Ankrd2, Ugp2, Actg1, Tmod4, Dnajb5, Pgm2, Svil, Rps15, Rhoq, Sar1b, Calm1, Smarcd3, Aimp2, Flnc, Snta1, Coxfa4, Hspb2, Samd4, Cystm1, Nr1d2, Rps14, Rtn4, Wnk1,
Pigp, Vcp, Phkb, Ca3, Fitm1, Myl3, Tnnt3, Ccdc6, Sec61b, Rpl10, Ube2d3, Prxl2b, Samm50, Ndufa7, Syngr2, Agl, Tuba8, Trp53inp2, Pkia, Art3, Ndufa13, Chac1, Mb, Mapkapk2, Selenow,
Cdc42, Sdha, Cmbl, Serpine2, Tnnc1, Scn1b, Slc38a2, Sh3bgr, Prkar1a, Nr4a1, Paip2, Egln2, Kcmf1, Pdk2, H1f2, Mlf1, Gpd1, Mdh2, Smpd1, Ctdnep1, Slc37a4, Ak3, Slc25a4, Ndufv1, Rps27a,
Morf4l1, Pdha1, Get3, Tnni1, Mat2a, Csde1, Vapa, Pcbp1, Mylpf, Vbp1, Nrep, Gpt2, Sqstm1, Plpp7, Rpl17-ps9, Asb12, Alpk3, Asb10, Sgk1, Uqcrfs1, Hnrnpab, Serpinb6a, Tuba4a, Eif4a2, Myoz1,
Idh3g, Ube2g1, Casq1, Camk2g, Psma3, Sypl2, Atp1b1, Ppp1ca, Sun2, Spcs1, St3gal5, Nrap, Sdhc, Idh3a, Eif4g2, Cd24a, Timm17a, Pabpc4, Elob, Smad4, Vdac3, Klhdc3

Study: GSE5777
